Set: CPC014 HCC515 6H-BRD-K76698671-10.0
Species: Homo sapiens
Database: Enrichr library LINCS L1000 Chem Pert
Set type: genes differentially expressed after treatment with a drug or compound
Resource: https://clue.io/

Up-regulated or higher (55):
- TMEM267 (transmembrane protein 267)
- PRCP (prolylcarboxypeptidase)
- SOD2 (superoxide dismutase 2)
- C6orf47 (chromosome 6 open reading frame 47)
- PTK2B (protein tyrosine kinase 2 beta)
- EYA2 (EYA transcriptional coactivator and phosphatase 2)
- GLRX (glutaredoxin)
- CD40 (CD40 molecule)
- SHTN1 (shootin 1)
- EXOG (exo/endonuclease G)
- CD81 (CD81 molecule)
- KCNK5 (potassium two pore domain channel subfamily K member 5)
- ABCC3 (ATP binding cassette subfamily C member 3)
- AASS (aminoadipate-semialdehyde synthase)
- EP300 (EP300 lysine acetyltransferase)
- IFNA2 (interferon alpha 2)
- GNA11 (G protein subunit alpha 11)
- ELAVL4 (ELAV like RNA binding protein 4)
- BCL6 (BCL6 transcription repressor)
- RREB1 (ras responsive element binding protein 1)
- CLN3 (CLN3 lysosomal/endosomal transmembrane protein, battenin)
- NPEPL1 (aminopeptidase like 1)
- C14orf93 (chromosome 14 open reading frame 93)
- BMAL1 (basic helix-loop-helix ARNT like 1)
- CNOT8 (CCR4-NOT transcription complex subunit 8)
- ABCE1 (ATP binding cassette subfamily E member 1)
- CCL18 (C-C motif chemokine ligand 18)
- PRL (prolactin)
- IL16 (interleukin 16)
- DUSP7 (dual specificity phosphatase 7)
- PLSCR2 (phospholipid scramblase 2)
- CLDND1 (claudin domain containing 1)
- ANKRD12 (ankyrin repeat domain 12)
- IFI44L (interferon induced protein 44 like)
- AMZ2 (archaelysin family metallopeptidase 2)
- FBXO7 (F-box protein 7)
- SOX11 (SRY-box transcription factor 11)
- DPT (dermatopontin)
- TMED10 (transmembrane p24 trafficking protein 10)
- NPHP4 (nephrocystin 4)
- ABHD2 (abhydrolase domain containing 2, acylglycerol lipase)
- ATP2B2 (ATPase plasma membrane Ca2+ transporting 2)
- CAPZA2 (capping actin protein of muscle Z-line subunit alpha 2)
- NCK2 (NCK adaptor protein 2)
- EIF3M (eukaryotic translation initiation factor 3 subunit M)
- TBC1D1 (TBC1 domain family member 1)
- SPINK2 (serine peptidase inhibitor Kazal type 2)
- HSP90B1 (heat shock protein 90 beta family member 1)
- BBS4 (Bardet-Biedl syndrome 4)
- SLC38A7 (solute carrier family 38 member 7)
- PRX (periaxin)
- CRB1 (crumbs cell polarity complex component 1)
- PKLR (pyruvate kinase L/R)
- CCNC (cyclin C)
- ADRA1A (adrenoceptor alpha 1A)

Down-regulated or lower (70):
- ABCA6 (ATP binding cassette subfamily A member 6)
- ABHD6 (abhydrolase domain containing 6, acylglycerol lipase)
- AKIRIN2-AS1
- AKR1B1 (aldo-keto reductase family 1 member B)
- ALDH3A2 (aldehyde dehydrogenase 3 family member A2)
- ALG12 (ALG12 alpha-1,6-mannosyltransferase)
- ALX3 (ALX homeobox 3)
- AMACR (alpha-methylacyl-CoA racemase)
- ANK2 (ankyrin 2)
- ARHGAP25 (Rho GTPase activating protein 25)
- ARHGAP35 (Rho GTPase activating protein 35)
- ARID1A (AT-rich interaction domain 1A)
- ASMT (acetylserotonin O-methyltransferase)
- ATG12 (autophagy related 12)
- ATP2B1 (ATPase plasma membrane Ca2+ transporting 1)
- ATP6V1C1 (ATPase H+ transporting V1 subunit C1)
- ATP6V1D (ATPase H+ transporting V1 subunit D)
- AURKA (aurora kinase A)
- BCL2L10 (BCL2 like 10)
- BCLAF1 (BCL2 associated transcription factor 1)
- BCR (BCR activator of RhoGEF and GTPase)
- BHLHE40 (basic helix-loop-helix family member e40)
- C10orf95 (chromosome 10 open reading frame 95)
- CA4 (carbonic anhydrase 4)
- CARMIL1 (capping protein regulator and myosin 1 linker 1)
- CCL18 (C-C motif chemokine ligand 18)
- CDC40 (cell division cycle 40)
- CLDN7 (claudin 7)
- CNOT4 (CCR4-NOT transcription complex subunit 4)
- COIL (coilin)
- DICER1 (dicer 1, ribonuclease III)
- DKK3 (dickkopf Wnt signaling pathway inhibitor 3)
- DNAL4 (dynein axonemal light chain 4)
- EMC7 (ER membrane protein complex subunit 7)
- EN1 (engrailed homeobox 1)
- FAM149B1 (family with sequence similarity 149 member B1)
- FAM153A (family with sequence similarity 153 member A)
- GATA3 (GATA binding protein 3)
- GNA15 (G protein subunit alpha 15)
- GSN (gelsolin)
- HDAC6 (histone deacetylase 6)
- HDC (histidine decarboxylase)
- HOMER2 (homer scaffold protein 2)
- INTS9 (integrator complex subunit 9)
- MTCL1 (microtubule crosslinking factor 1)
- NALF1 (NALCN channel auxiliary factor 1)
- NCR1 (natural cytotoxicity triggering receptor 1)
- PHKB (phosphorylase kinase regulatory subunit beta)
- POLR1HASP (POLR1H antisense, pseudogene)
- RGS9 (regulator of G protein signaling 9)
- SH3BP5 (SH3 domain binding protein 5)
- SLC25A5 (solute carrier family 25 member 5)
- SYNE2 (spectrin repeat containing nuclear envelope protein 2)
- ZNF148 (zinc finger protein 148)
- ZNF821 (zinc finger protein 821)
- ZNF83 (zinc finger protein 83)
- ZNF839 (zinc finger protein 839)
- ZNF84 (zinc finger protein 84)
- ZNF862 (zinc finger protein 862)
- ZNF93 (zinc finger protein 93)
- ZNHIT1 (zinc finger HIT-type containing 1)
- ZNRF4 (zinc and ring finger 4)
- ZP2 (zona pellucida glycoprotein 2)
- ZPBP (zona pellucida binding protein)
- ZRSR2 (zinc finger CCCH-type, RNA binding motif and serine/arginine rich 2)
- ZSCAN12 (zinc finger and SCAN domain containing 12)
- ZSCAN16 (zinc finger and SCAN domain containing 16)
- ZYX (zyxin)
- ZZEF1 (zinc finger ZZ-type and EF-hand domain containing 1)
- ZZZ3 (zinc finger ZZ-type containing 3)
